Organism: Homo sapiens
Source: Harmonizome dataset NIBR DRUG-seq U2OS MoA Box Gene Expression Profiles
Set type: drug perturbation
Association: gene-drug perturbation associations by differential expression of gene following drug perturbation
Measurement: gene expression by RNA-seq

Increased expression (91):
VIM, LSM7, LGALS3BP, VAPA, FKBP1A, UQCRQ, CDC20, PGP, RPL18, PSMB5, DESI2, RPS28, RPL28, RPS21, RPL18A, THOC6, ATP5F1E, SELENOW, MYL6, NDUFS4, ELOB, SCARA3, ROMO1, NDUFA11, SKP1,
GAPDH, RHOG, RPS29, RPS20, RPS9, POLR2L, KIF22, COX7C, STOML2, TNNT1, RPLP2, PFN1, C12orf57, ZNF593, NDUFS7, TMSB10, RANBP1, FAU, ZNF740, RPL31, ATOX1, IFI27L2, MYL12B, PSMB2, PSMB1,
RPS5, TRAPPC2L, UBA52, ISG15, MRPL51, RPS17, RPA3, C19orf33, ZMPSTE24, TBCB, SF3B5, FBL, UBC, COXFA4, TUBB, CD63, PRRX2, COX6C, TIMM8B, RPS11, RPS27L, FXYD6-FXYD2, TNNI3, POP7, MED31,
IFITM3, UQCR11, RPL35, SKA3, NDUFS5, S100A9, RPS23, ROM1, SELENOM, FES, RPL11, IMPDH2, UPP1, SF3B6, VPS28, EIF3K

Decreased expression (62):
- NOB1 (NIN1 (RPN12) binding protein 1 homolog)
- YBX3 (Y-box binding protein 3)
- STRIP1 (striatin interacting protein 1)
- FAM171A1 (family with sequence similarity 171 member A1)
- THAP8 (THAP domain containing 8)
- SUMO2 (small ubiquitin like modifier 2)
- LONP1 (lon peptidase 1, mitochondrial)
- IST1 (IST1 factor associated with ESCRT-III)
- TXNRD1 (thioredoxin reductase 1)
- TMEM185B (transmembrane protein 185B)
- HNRNPA2B1 (heterogeneous nuclear ribonucleoprotein A2/B1)
- PDE2A (phosphodiesterase 2A)
- JAM3 (junctional adhesion molecule 3)
- MID1IP1 (MID1 interacting protein 1)
- POLR2M (RNA polymerase II subunit M)
- C6orf47 (chromosome 6 open reading frame 47)
- MCAM (melanoma cell adhesion molecule)
- CAPN1 (calpain 1)
- MORC2 (MORC family CW-type zinc finger 2)
- PCBP1 (poly(rC) binding protein 1)
- PREB (prolactin regulatory element binding)
- TOMM40 (translocase of outer mitochondrial membrane 40)
- SLC25A32 (solute carrier family 25 member 32)
- SSH3 (slingshot protein phosphatase 3)
- STT3A (STT3 oligosaccharyltransferase complex catalytic subunit A)
- CAPZB (capping actin protein of muscle Z-line subunit beta)
- ARIH1 (ariadne RBR E3 ubiquitin protein ligase 1)
- ERN1 (endoplasmic reticulum to nucleus signaling 1)
- MRPS18B (mitochondrial ribosomal protein S18B)
- LIMK1 (LIM domain kinase 1)
- LAYN (layilin)
- FERMT2 (FERM domain containing kindlin 2)
- OTUD3 (OTU deubiquitinase 3)
- PRPF31 (pre-mRNA processing factor 31)
- CCNE1 (cyclin E1)
- SLC25A38 (solute carrier family 25 member 38)
- DCUN1D2 (defective in cullin neddylation 1 domain containing 2)
- LYPD6 (LY6/PLAUR domain containing 6)
- PLEKHG4 (pleckstrin homology and RhoGEF domain containing G4)
- SPG7 (SPG7 matrix AAA peptidase subunit, paraplegin)
- TUBB6 (tubulin beta 6 class V)
- MARCKSL1 (MARCKS like 1)
- PRR14L (proline rich 14 like)
- RYK (receptor like tyrosine kinase)
- GNG12 (G protein subunit gamma 12)
- PEX5 (peroxisomal biogenesis factor 5)
- PKP3 (plakophilin 3)
- WDR1 (WD repeat domain 1)
- ZFYVE27 (zinc finger FYVE-type containing 27)
- CTSB (cathepsin B)
- NDUFAF8 (NADH:ubiquinone oxidoreductase complex assembly factor 8)
- HIRA (histone cell cycle regulator)
- SLC66A1 (solute carrier family 66 member 1)
- ANO6 (anoctamin 6)
- HOXA7 (homeobox A7)
- WDR6 (WD repeat domain 6)
- SUGP1 (SURP and G-patch domain containing 1)
- MTRF1L (mitochondrial translation release factor 1 like)
- ZNF821 (zinc finger protein 821)
- DPP8 (dipeptidyl peptidase 8)
- PSEN1 (presenilin 1)
- KDELR1 (KDEL endoplasmic reticulum protein retention receptor 1)

Gene list: AB-00-IL62_0.1uM
Dose=0.1uM, Nky80, Adenylate Cyclase Type V Inhibitors targeting ADCY5 (Novartis, 2772368)
Link: https://pubchem.ncbi.nlm.nih.gov/compound/2772368
